Organism: Homo sapiens
Source: Enrichr library LINCS L1000 Chem Pert
Set type: genes differentially expressed after treatment with a drug or compound
Resource: https://clue.io/

Up-regulated or higher (137):
RTN3, ALMS1, DNPH1, PKLR, RPA1, COX7C, PIP4K2A, EPS8, GJB5, NOTCH2, F3, DTX2, CD163, PEG3, TMEM156, LHFPL6, KIFC3, HAVCR1, GPRASP3, BEX4, NABP2, NR0B2, TOX4, NR0B1, ATOSB,
SHTN1, RREB1, CLCNKB, PTMA, AKTIP, PRKCI, PHC1, CAPN10, IL22RA1, PROM1, ZNF512B, TGFB2, ADCK2, ENTPD7, PNLIPRP2, APOE, DICER1, TMEM161A, PRAMEF11, APOOL, ST3GAL6, ITSN1, RADX, PRR16, TAF1A,
EI24, APBA3, ANGPT2, HTR5A, TBC1D1, NSUN6, TGM2, MLN, NR2F6, NRG1, ZKSCAN4, DCAF11, DYRK2, DOCK6, CCND2, ITGA2B, TM4SF1, NPBWR2, DYNC1LI2, FEN1, KRT5, PDE4DIP, NRF1, NR4A3, ZWILCH,
KNOP1, KDM4A, ITGA8, BAHCC1, ITGB3, ACOX1, CDKL3, NUDT2, KIF22, BMERB1, NPAS2, ID4, BCLAF1, NTRK2, WSB1, SEC63, LILRA5, IDS, ASAP3, LHCGR, MAPKBP1, CBLB, NOS2, ATP5PF, RARB,
KLK13, NPEPL1, OR10J1, IER3IP1, MIS18A, IL17RC, IFI44L, ACSF2, CASQ2, PPP2R5D, PPIA, TG, WNT7A, XK, RGS9, PTPRO, RIPOR1, LAPTM5, H2AZ1, NRP2, AKAP13, KCNA3, AAGAB, CACFD1, ITIH4,
CLOCK, PMP22, REEP4, AGER, LOX, ZMYM6, TAF1D, PMPCA, WSB2, ADCY9, JUN, ZNF83

Down-regulated or lower (227):
HFE, CTF1, BMS1, MAP2K5, AMACR, FN1, ACAA1, ERAP1, CSH1, CDC25B, ANO2, CD63, SLC19A4P, CSTB, CHIC2, CA4, PHGDH, HLA-C, BTK, BHLHE40, CPSF1, KXD1, FLOT1, CALCA, EPB41L2,
STAT3, COL10A1, AFM, KLF9, DDT, DNAI2, RHOV, FGF20, APOM, H2BC10, ANO1, DAP, IQGAP1, FLJ42627, GCFC2, FLAD1, KLHL21, SORBS3, HDGFL3, AIDA, ANXA5, CORO2A, CLP1, DMD, FBXL6,
SGCB, DSG2, WASHC5, ATP6AP2, DDX3X, CD84, CIAO3, HIF1AN, GNPDA1, AOC4P, BABAM2, CASP10, ABCF1, ACTB, DEPDC5, ATG12, CHI3L1, CXCR4, FGF6, SPR, ELAC1, EID1, FCHSD2, CACNB1, NUP62,
HNRNPH2, PSMD9, DDX23, ARSB, USP14, FDFT1, FOXA2, NNT, DOK5, GOSR2, GOLGA7, MROH7, FAM13A, ARPC2, FAM32A, DSG3, ECHDC1, CYLD, AICDA, MAPKAPK2, BAIAP2, SPAG7, CCNT2, ATXN7L1, EML3,
SYP, CROCC, BIN3-IT1, CYP46A1, CAB39, CYP4A11, HDAC6, GOSR1, ARID3B, ANGPTL2, TIMP2, CASP3, LHX1, CYP27B1, ARHGAP32, GPR37, JPT2, DNAL4, BNIP3L, CCN2, RXYLT1, CALU, AUH, COL9A2, GK,
AGRP, DOC2B, ACTL8, LYRM1, ADGRL4, PSME2, DNM1, CSF3, DHTKD1, DEGS1, METRN, CALM1, LSM14A, HSPH1, STAT5B, ELF5, HR, ADCY10, GALNT1, ASB1, SLC25A14, NUP93, COPS7A, TFDP1, JMJD6,
LSM5, FANCI, HROB, SMIM2, NGRN, DDR1, RAC2, KIF5C, DMAC2L, DNAH3, GPM6A, CDKN1C, FBXO38, EED, GJB1, SNX13, KHDC4, PLCB3, CYRIA, FPR3, COL9A1, MTERF3, KAT6A, ABCC3, HEMK1,
CAPNS1, RFC2, GNA12, CTRL, TSR3, ICAM1, DNAJA3, FOXG1, FAM149A, CAMK1G, C3, DNALI1, APOO, B3GALNT1, HIKESHI, ADAM23, RPN1, MELK, BSPRY, SLC52A1, CD163, LIPA, KIF14, PSMD2, CCKBR,
DERA, ABCD2, EGFL6, ASAH1, GABRA4, PARP1, CYLC1, EGFR, RFC5, ARIH2, DGKG, CDC42BPA, EDNRB, ARG2, CCT8, ADSL, FOXC2, BTG3, ALOX12, CD55, IPO13, ZNF451, ANKRD55, EIF4A2, RUVBL1,
AQP4, SKIC2

Gene set: CPC013 PC3 6H-s1249-10.0
